Expression In Forebrain Of 11 Wk SCA1 Spinocerebellar Ataxia 1 Mice GSE2867
Homo sapiens, Enrichr library HDSigDB Human 2021

Study: GSE2867
Set type: gene signatures collected for Huntington's disease research
Resource: https://www.hdinhd.org/

Genes (364):
ABHD1, ABHD6, ACAA1, ACOT6, ACSL1, ACSL4, ACTA1, ADARB1, ADCY9, ADORA1, AGFG1, AGO2, ALCAM, ALOX12B, ANKRD33B, APC, AQP4, ARC, ARHGAP5, ARHGEF25, ARPP19, ARPP21, ASH1L, ASL, ATF2,
ATN1, ATP2A2, ATP2B2, ATRX, AUTS2, B3GALT1, BAIAP2, BBLN, BCR, BDNF, BECN1, BHLHE40, BMP1, BRD4, BZW1, CACNA2D1, CACNB4, CAMK1D, CAMK2A, CAMK4, CAMKK2, CATSPERZ, CCKBR, CCL21, CCL27,
CCN2, CCND2, CCNG1, CCNH, CDADC1, CDCA3, CDKN1A, CEACAM21, CERT1, CHD4, CHN1, CHST11, CIDEA, CIRBP, CNNM1, COCH, COL19A1, COMT, CPD, CREB1, CRIM1, CRYAB, CSF2RA, CSMD1, CSNK2A1,
CSNK2A3, CX3CR1, CXCL12, CXCL14, CXXC5, CYFIP2, DBP, DCLK1, DDIT4L, DDX6, DGKZ, DIO2, DNAJC21, DOC2A, DUSP1, DUSP6, DUSP7, EDNRB, EFHD2, EGR2, ENC1, ENTPD7, EPHA4, EPOP, EVI5,
FAM43A, FAM81A, FAR1, FBXO32, FBXW7, FEZF2, FGF13, FGFR1OP2, FMR1, FRMD6, FST, FUT9, GABRB2, GABRB3, GABRD, GAD1, GFRA2, GGACT, GLUL, GMFB, GNG12, GNG4, GP1BB, GPD1, GPR83,
GPRC5B, GRIA3, GRIA4, GRIN2A, GUCY1A1, H2BC10, H2BC11, H2BC13, H2BC21, H2BC4, H2BC5, H2BC6, H2BC7, H2BC8, HAPLN1, HBA1, HBA2, HCN1, HDLBP, HIPK3, HLF, HNRNPA3, HOMER1, HRH3, HSP90B1,
HSP90B2P, HSPA1A, HSPA1B, ID2, IER5, IER5L, IGFBP4, IGFBP5, IGFBP6, IGHM, IL13RA2, ITGAV, ITPKA, ITPR1, JDP2, KALRN, KCNAB3, KCNB1, KCNC1, KCND2, KCNH1, KCNH7, KCNIP3, KCNQ5, KCTD1,
KDM5A, KDM7A, KIF1C, KIF5C, KLF10, KLF7, KLK1, KRTAP4-1, KRTAP4-11, KRTAP4-3, KRTAP4-5, LAMP5, LASP1, LINGO1, LPGAT1, LPL, LRRK2, MALAT1, MAP1B, MAP1LC3A, MAP2, MAP3K5, MAPK6, MAPK8, MARCKS,
MARCKSL1, MARK2, MARK4, MAST3, MAU2, MBP, MED1, METRNL, METTL21A, MGLL, MTPN, MYH6, MYH7, MYL4, NAA15, NCAM2, NDN, NECTIN3, NET1, NETO1, NGEF, NLK, NPTXR, NR2C2, NR3C1,
NRIP1, OLFM1, PARM1, PCBD1, PCDH7, PCMTD1, PCP4, PCSK1N, PDE1A, PDE7A, PDZRN3, PHACTR1, PIGA, PITPNC1, PLCB1, PLCB4, PLXNA2, PLXNC1, PLXND1, PNCK, PPARGC1A, PPP1R1B, PRADC1, PRICKLE1, PRKACB,
PRKCA, PRKCB, PSORS1C2, PTEN, PTGS2, PTK2, PTN, PURB, QKI, R3HDM1, RAB24, RAB3C, RABL6, RAPGEF4, RASD1, RASD2, RASGRF2, RASGRP1, RASL10A, RBP1, RCAN2, RELN, REM2, RGS4, RGS8,
RILPL1, RIMKLB, RIN1, ROCK2, RPH3A, RREB1, RSPO1, SACS, SBNO1, SCN1A, SEC14L1, SECISBP2L, SEL1L, SEMA7A, SERPINA1, SERPINA3, SFMBT2, SLC12A2, SLC1A2, SLC29A4, SLC4A4, SMAD3, SMARCA4, SND1, SORCS3,
SORD, SPCS3, SPOCK1, SPR, SPRED1, SREK1, SRPK2, SSR1, SSTR2, STARD10, STARD8, STAU2, STEEP1, SYNE1, SYP, SYT1, TAL1, TANC1, TBL1X, TBL1Y, TENM1, TESC, TFCP2, TFRC, TGS1,
THOC2, THRSP, TLE1, TMEM132A, TMEM47, TMEM59, TNFRSF25, TNNC1, TPBG, TPR, TRIB1, TRIM2, TRPC3, TSPAN5, TTC14, TTC39B, TWF1, TWF2, TYRO3, UHMK1, USP2, VAMP1, VIP, VWF, WFDC12,
WFS1, WNK1, WWTR1, XPR1, ZBTB16, ZC3H15, ZDHHC14, ZEB2, ZFHX3, ZFHX4, ZFP91, ZFPM1, ZMYND8, ZNF451
